Organism: Homo sapiens
Source: Harmonizome dataset Carcinogenome Chemical Perturbation Carcinogenicity Signatures
Set type: small molecule perturbation
Association: gene-small molecule perturbation associations by differential expression of gene following small molecule perturbation
Measurement: gene expression by L1000 assay

Increased expression (37):
PTGS2 SLC1A4 ST6GALNAC2 TICAM1 ADO AGR2 COMP ABCC5 CNRIP1 CDC45 ABHD6 CYB5R1 TCEA2 MINDY1 SKIC2 SLC27A3 GADD45A DHRS2 TAX1BP3 CIRBP PDLIM1 GNA15 SLC45A2 CHAC1 AKR7A2
RGS2 DUSP11 IL1B METTL22 SH3GLB2 SLC8B1 AMDHD2 DDTL MCM5 SPECC1L UBR7 MYH9

Decreased expression (78):
CDC20, KIF20A, UBE2C, PLK1, PSRC1, CCNB2, KIF14, TOP2A, HMMR, CCNB1, LBR, AURKA, TSEN2, PPP2R5E, TMEM50A, TPX2, ASPM, PIBF1, DLGAP5, NEK2, BIRC5, JMJD6, PTTG1, NUSAP1, HJURP,
NOP16, CDCA3, NDC80, CDC25C, KIF4A, CENPA, DEPDC1, MT1X, CDC25B, ANKRD10, GARRE1, SACM1L, KIF18A, ESF1, HSPA1A, MAT2A, GRWD1, SPC25, SNRPB2, KPNA2, TRMT13, TTK, CDKN1B, NCAPD2, SDF2,
HOXA5, CENPE, PCNA, FASTKD5, UIMC1, MT1G, DPY19L1, MYC, SSB, ITPA, KIF11, NUFIP1, DCP1A, MNAT1, CEP55, KIF23, CCNA2, ATP11B, NUP93, MT1H, CDKN3, PSMC4, CDCA8, PCOLCE2, PSMB3,
METTL4, PTPN12, SQSTM1

Gene list: CRCGN017_MCF10A.TP53.M_24H:F23
methotrexate 33.12 um perturbation at 24 h in MCF10A.TP53.M (Carcinogenome)
